Organism: Homo sapiens
Source: Enrichr library LINCS L1000 Chem Pert Consensus Sigs
Set type: genes differentially expressed after treatment with a drug or compound
Resource: https://maayanlab.cloud/sigcom-lincs/#/Download

Up-regulated or higher (242):
AAMDC, ABCC3, ACTR6, ADGRF5, AEBP1, AHNAK2, ALDH3A2, ALDH5A1, ANXA4, AOC1, AP2M1, APRT, AQP3, ARG1, ARPC1B, ASPN, ASS1, ATF3, ATIC, ATP6V1E1, BAG6, BAMBI, BCAS2, BCL11B, BCS1L,
BDKRB1, BGN, BIN2, BUD31, C1R, C2, CAP2, CASP1, CCL20, CCL4, CCN3, CCNB1, CD52, CD69, CD81, CDH1, CEP70, CFB, CHAC1, CHD1L, CHEK2, CHI3L1, CHL1, CHMP4A, CHRNA3,
CLEC11A, CLEC7A, CLIC1, CNPPD1, CP, CSNK2B, CTH, CTSV, CXCL14, CXCL3, CXCL8, CYCS, CYP39A1, DAXX, DDIT3, DECR1, DEPTOR, DIO1, DLC1, DNAJB1, DPP4, DSP, DXO, EGFL6, ELOVL4,
EMP2, ENPP4, ENTPD6, ESRP1, ETFB, F12, FABP1, FLOT1, FOS, FOSB, FTH1, FYB1, G0S2, GADD45B, GCH1, GGCT, GHR, GLO1, GOT1, GPI, GPRASP1, GUCY1A1, GUCY1B1, HAMP, HDAC9,
HLA-DQA1, HMGB2, HMOX1, HPGD, HPRT1, HSD17B6, HSPA1A, HSPA6, HSPB1, HSPG2, HSPH1, ICAM2, ID1, IER5, IGFBP1, IL2RG, IL7R, INTS3, ISYNA1, ITGA4, ITIH1, JAG2, KLF10, KLF2, KLRK1,
LAPTM4B, LCK, LDB2, LECT2, LRP3, LSR, LUM, LXN, LYN, MAP2K5, MAP9, MAPK1IP1L, MEA1, MFAP3L, MIF, MMP1, MOXD1, MPC2, MTA1, MXRA5, NAMPT, NCK1, NDUFAF4, NEFM, NELFE,
NPY, NQO1, NSG1, NSUN5, NUDT11, NVL, ODC1, OGDHL, P2RX5, PAK1, PAK1IP1, PARM1, PARP8, PBLD, PDE1A, PECR, PEG3, PENK, PERP, PGAP2, PGAP3, PGGHG, PHF1, PHLDA2, PIEZO1,
PIR, PLAAT4, PLBD1, PLK2, PLPPR4, PLS3, PMEL, POSTN, PPP2R5E, PRAME, PRKAR2B, PRKCQ, PTX3, PYCARD, RAB15, RANGAP1, RBKS, RBM34, RCAN2, RGS4, RIPK2, RNF167, S100A10, S100A13, SCD5,
SCO2, SDS, SELENOW, SERPINI1, SFRP4, SHC1, SIGIRR, SIRT5, SLC16A2, SLC39A4, SLC3A2, SLC7A5, SMC1A, SOX17, SPINT2, SQOR, STUB1, STYXL1, SV2A, TAGLN2, TBC1D31, TCEAL2, TCEAL4, TDO2, TEK,
TERT, TFPI2, THOC7, TM7SF2, TMEM106C, TMOD1, TRAPPC2L, TRAPPC3, TRIM36, TSPAN8, TSPYL5, USP18, WT1, ZBTB10, ZFAND1, ZNF239, ZNF331

Down-regulated or lower (250):
ABCA1, ABL1, ACACA, ACKR1, ACSL1, ACTB, ACTG2, ADAM10, ADAM19, ADAM9, AGPS, AGT, AHDC1, AHSP, AKAP12, AKR1C3, ALCAM, ALDH1A1, APOD, AQP1, ARHGAP12, ARHGAP29, ARHGEF40, ARID4B, ARMCX3,
ASPH, ATP1A2, ATP1B1, ATP9A, ATRX, ATXN1, B4GALT5, BNIP3L, BTBD3, CA2, CADM1, CALU, CANX, CASK, CCNC, CCNG2, CD163, CDC50A, CEMIP2, CEP170, CFD, CHD7, CHSY1, CLIC4, CLU,
CNN3, COL15A1, COL4A2, COL4A5, COPA, COPS7A, CORO1C, CREB3L2, CRK, CRYBG1, CST3, CUX1, CXCR4, DDX3Y, DHRS2, DPP8, DSE, EDRF1, EFR3A, EIF1AY, EIF4G1, ELANE, ELK3, EMX2, ENPP2,
EPS8, ERC1, FABP4, FABP7, FAM114A1, FAM13A, FCGBP, FGF13, FGFR1, FLNA, FN1, FNDC3B, FOXJ3, FOXN3, FOXO1, FOXO3, FUCA1, FYN, FZD7, GABRE, GABRP, GAS1, GATM, GNA11, GNE,
GOLGA4, GOLM1, GRB10, GSN, HBB, HBD, ICMT, IFI44L, IGF1R, IGFBP4, IGFBP5, IL1R2, ITGA6, KAT6A, KCTD12, KDM3B, KDM5D, KIF1B, KIF3B, KIF5C, KLK11, KPNA6, KRT14, LAMB1, LAMC1,
LASP1, LBR, LEPROT, LIMA1, LPIN1, LPP, LRIG1, LTF, LYZ, MAGEA3, MAGEA6, MAN2A1, MAOB, MAP4K4, MAP7, MAPKAPK2, MARCKS, MARF1, MCAM, MECP2, MED1, MED23, MFAP5, MID1IP1, MLXIP,
MME, MRC2, MT1E, MT1X, MTCL1, MTF2, MTUS1, NACC2, NFIB, NOTCH2, NOVA1, NR2F2, NXN, OSR2, PAFAH1B1, PALLD, PBX1, PCNA, PDIA4, PIAS1, PIP4K2B, PLCL2, PMP22, PPFIA1, PRKCA,
PRKD3, PROM1, PRRC2B, PSCA, PSMD5, PSME4, PTPRZ1, PUM1, RAB11FIP1, RAB2A, RASSF2, RBPJ, RERE, REV3L, RGCC, RIN2, RNASE2, RPS4Y1, SCD, SCGN, SDC2, SEC14L1, SEC16A, SEL1L, SERPINA3,
SETBP1, SFRP1, SH3BP4, SLC12A2, SLC1A3, SLC24A3, SLC30A1, SLC31A2, SLC6A8, SLC9D1, SOX2, SOX4, SOX9, SPARCL1, SPOCK1, SPTAN1, SPTBN1, SUSD6, SUV39H1, SYNM, TACC1, TBL1X, TBL1XR1, TCF12, TCF4,
TCN1, TENT4A, TENT5A, TF, TFF3, TFPI, TGFBI, TLE4, TM9SF3, TNC, TNKS2, TNS3, TPM2, TPM4, TSPAN14, UBE3C, VEZF1, WASF2, YES1, YTHDF1, ZBTB18, ZCCHC24, ZEB1, ZKSCAN1, ZNF395

Set: Plumbagin
